# CPC019 A375 6H-BRD-K67090983-10.0

Organism: Homo sapiens
Source: Enrichr library LINCS L1000 Chem Pert
Set type: genes differentially expressed after treatment with a drug or compound
Resource: https://clue.io/

Up-regulated or higher (38):
- BRCA2 (BRCA2 DNA repair associated)
- HNRNPH3 (heterogeneous nuclear ribonucleoprotein H3)
- IGHM (immunoglobulin heavy constant mu)
- BMP3 (bone morphogenetic protein 3)
- RARB (retinoic acid receptor beta)
- ANKRD12 (ankyrin repeat domain 12)
- ASH1L (ASH1 like histone lysine methyltransferase)
- RAB27A (RAB27A, member RAS oncogene family)
- ST3GAL6 (ST3 beta-galactoside alpha-2,3-sialyltransferase 6)
- ITGB3 (integrin subunit beta 3)
- C1orf54 (chromosome 1 open reading frame 54)
- ARFGAP1 (ARF GTPase activating protein 1)
- ZNHIT6 (zinc finger HIT-type containing 6)
- ENPP1 (ectonucleotide pyrophosphatase/phosphodiesterase 1)
- NR2F6 (nuclear receptor subfamily 2 group F member 6)
- AASS (aminoadipate-semialdehyde synthase)
- CARMIL1 (capping protein regulator and myosin 1 linker 1)
- COLQ (collagen like tail subunit of asymmetric acetylcholinesterase)
- CDC14B (cell division cycle 14B)
- PNLIPRP2 (pancreatic lipase related protein 2 (gene/pseudogene))
- L1CAM (L1 cell adhesion molecule)
- TBC1D1 (TBC1 domain family member 1)
- ZNF79 (zinc finger protein 79)
- ULK2 (unc-51 like autophagy activating kinase 2)
- CASKIN2 (CASK interacting protein 2)
- DTL (denticleless E3 ubiquitin protein ligase adapter)
- TMEM161A (transmembrane protein 161A)
- ATF1 (activating transcription factor 1)
- APOC4 (apolipoprotein C4)
- NRF1 (nuclear respiratory factor 1)
- AFF1 (ALF transcription elongation factor 1)
- PMPCA (peptidase, mitochondrial processing subunit alpha)
- ANGEL2 (angel homolog 2)
- DPM3 (dolichyl-phosphate mannosyltransferase subunit 3, regulatory)
- CCL18 (C-C motif chemokine ligand 18)
- ADCY2 (adenylate cyclase 2)
- ASGR2 (asialoglycoprotein receptor 2)
- NRTN (neurturin)

Down-regulated or lower (18):
ABHD2, PPP1R17, HTR3A, BTF3P11, MCOLN1, DYNLL1, ALDOB, IFNA2, SERPINA6, CTSB, FHL2, CYP2A7, RFX5, GUCY1B1, TMEM267, HCN2, GUCY1B2, EP400
